Organism: Homo sapiens
Source: Enrichr library L1000 Kinase and GPCR Perturbations
Set type: genes differentially expressed after knockdown, knockout, mutation or overexpression of the named gene
Resource: https://clue.io/

Up-regulated or higher (300):
EPHA5, ZCWPW1, HSD17B10, ZNF79, SLC25A4, CCDC33, SLC12A9, DUSP26, COQ8A, LRRC75B, TEAD3, HPS1, GNAT1, MOCS1, SH2B1, RFPL1, ALOXE3, SLC13A2, SLC11A2, MROH9, GCM1, ZNF623, TUBB2B, KCNK7, THRA,
URB1, PAPOLG, ZNF3, ZBTB7A, CCDC121, SYT5, TCP10L3, MGAT3, LRRTM4, CTIF, PCDH11Y, ZNF345, GRID2, KCNJ4, SEMA3E, STAMBPL1, TBX6, SIGLEC8, MDH2, TAOK2, FUT9, HOXB8, GPR135, NKX2-8, C1orf216,
KLRA1P, HDGFL3, LOC57399, FLNC, CHRND, PRKN, CIAO3, QTRT1, USH2A, NSUN7, SMARCD2, IFT54, ALG12, ZNF529, GRIK1, NMT1, ZSWIM1, MMP24, ZNF576, RAP1GAP, ACVR1B, HIF1AN, MEGF8, KCND2, CDK7,
DRD3, MAGIX, FABP3, RIT2, STRN4, PDE12, AGAP2, BLCAP, ZNF250, GRIN2B, MAGI2, GP6, PDE6C, GPR162, CAMSAP2, SUGP2, B3GALT4, SPATA6L, SOX18, PHLPP1, P4HTM, ABCD2, SYNPO2L, LRRN2, ASIC3,
TBX10, SLC2A4, NECTIN1, SIRT4, GJA9, TTTY2, POU6F2, PCBD1, DNAJC17, AKAP5, URM1, MAGEB3, DCC, PDAP1, UBAP1, ZFR2, MAPK11, RRAGB, TLK1, LRTM1, FGF12, NCOA3, CT62, SMPD2, HRK,
SCRN3, BTC, UBR4, PHAF1, CASQ2, LINC02249, MCF2, WDR33, CEBPA, FOXO4, CMTR1, NENF, ASIC2, GPR4, PIDD1, SMIM14, NOP14-AS1, IFT140, H6PD, AZGP1P1, NAG18, KALRN, GNGT1, LHCGR, FAM110D,
PSG6, KIF26B, LAMB4, ANGPTL2, RAMP2, MTMR10, FLJ21369, ZNF362, NPR2, DCAKD, GABRR1, ZNF235, LOC1720, SCIN, PSG3, RAVER2, PCNX2, DDX49, VIP, ZNF81, BBLN, SZT2, MLL4, CBLN1, MIR600HG,
FBXL18, KIAA0509, GRM5, TEX12, GUCY1A2, TBL1Y, ANKRD2, PRDM16, MRPL12, TEX264, TMEM222, PDE7B, ARSD, TUBGCP4, IL18BP, GPS2, ADRA1A, FSHR, ADCY10, MAGEC3, MYCT1, BEAN1, TBX1, UBAP2L, ATP1B4,
DFFB, MYF5, IL3, KIF1A, PDE6H, PMS2P4, CHPF2, HERC2P3, C2CD2, TMEM50A, ATP2C1, PTPRS, FEZF2, POU6F1, CDC42BPA, BOK, NDUFS8, KATNB1, SSTR1, KNL1, ADAMTS8, EML1, CRYBA1, ERGIC3, ST8SIA3,
B3GAT3, ANK2, RAPSN, LOC257152, TIGD6, ZNF234, PCDH11X, CABP5, SAYSD1, RERE, CCDC85B, MED9, SRCAP, LY6G6E, GPR37L1, OR7E87P, LZTS1, KCNB1, FAM224A, AIRIM, PRMT8, USP49, SMG6, ANKS1B, PDC,
PEX1, DNAH2, PAX8, LARGE1, MRPS12, EPB41L4A-DT, VPS41, RAPGEF4, SP3P, INPP5B, ORAI2, HTR7P1, PAM16, CLDN16, PCDHGA11, TECTA, SORBS1, MRPS18A, NUDT9, NHLRC2, PHYHIP, GLRA3, FAM106A, GRM7, PCDH1,
SLC6A2, ZIC4, PLAAT2, AKAP6, SMYD5, OR3A2, CCDC22, SPP1, MARK4, DAB1, B3GALT1, CDIP1, XRCC1, CDK16, ZNF780B, TFE3, LSM14A, SNTB2, WRNIP1, COQ8B, ZNF385D, PSORS1C1, DMAC2, CAPN11, PTPN21

Down-regulated or lower (300):
ABCD1, ABO, ADAM20, ADAM22, ADAM5, ADCYAP1R1, ADGRE3, ADRB3, AFF2, AGPAT3, AKR7A2, ANXA2P1, ARHGEF38, ASIP, ATAD5, AVPR1A, B3GNT1, BIN3-IT1, BTG4, BTNL3, BUB1, C1orf159, C3orf36, C5, CA7,
CAMK1G, CASR, CCDC15, CCDC70, CCNA2, CCND3, CCT8, CDC5L, CDK1, CDKN2A-AS1, CEACAM3, CEACAM4, CEP162, CEP41, CER1, CETN3, CFAP44, CHAF1A, CHRNA10, CHRNB3, CIITA, CLCN2, CLIC4, CLOCK, COASY,
COL6A1, CRHR2, CRKL, CRYGB, CTAGE1, CUL4B, DAG1, DGCR5, DICER1, DKFZP434A062, DLGAP2, DRICH1, DRP2, DSCR4, EBP, EEF1G, EFR3B, EMX1, EPB41L5, ERCC4, F2RL3, FANCA, FGF23, FOXH1, FOXN3-AS2,
FTSJ1, G3BP1, GABRR2, GARNL3, GART, GCNT4, GFM1, GHRH, GJB4, GLE1, GLP1R, GPATCH4, GRIP2, GRM2, GTF2A2, GUCA1B, H2BC13, H3C12, H4C6, HCG9, HDAC2, HFE, HIVEP3, HLA-DOA, HLCS,
HMG20B, HNF1A, HNF1B, HPSE2, HRH2, HROB, HTR1A, HTR1D, HTR3B, IARS2, IBA57, IGHG1, IL12RB1, IL25, IL5RA, INE1, JADE2, KCNA2, KHDC4, KIAA0586, KIR3DX1, KSR1, LDHB, LHX5, LILRB3,
LINC00652, LINC01565, LMX1B, LOC100093698, LOC100130331, LOC100131510, LOC100131532, LOC100287483, MADCAM1, MAGEB4, MAP3K10, MELTF, MGAT5, MIS18A, MKRN3, MLX, MMP27, MOGAT2, MTMR8, MYO19, NACA, NAGA, NCAPH2, NCR1, NDUFAF5,
NF2, NFYA, NKX3-1, NLRP1, NR6A1, NRL, NUP88, ODAD2, OPRM1, OR10C1, OR1D2, OR2H1, OR7A5, P2RX3, PARP1, PATZ1, PCDHGA3, PCDHGB5, PCMT1, PDE3A, PDHX, PDK3, PDX1, PFKFB4, PGRMC1,
PHLPP2, PKDREJ, PLA2G2E, PLK1, PLSCR1, POU3F4, PPFIA2, PPIA, PPP1R2C, PPP2R1B, PPP2R5A, PRKAR2A, PRMT2, PRPS1L1, PRUNE1, PRY, PSMD2, PVT1, QSER1, RAB40A, RALA, RBBP9, RBL1, RBMY2FP, RFX2,
RHOA, RNF185, ROCK2, RORC, RPL10A, RPL11, RPL12, RPL13A, RPL17, RPL21, RPL24, RPL27, RPL37, RPL5, RPL7, RPL9, RPLP1, RPS13, RPS14, RPS15A, RPS29, RPS3, RPS3A, RPS6, RPS7,
RPSA, RRP1B, RRP8, RUNX2, RXFP3, S100A6, SAMD4B, SARDH, SCAND2P, SCCPDH, SDF2, SIGLEC5, SIGLEC6, SLC25A30, SLC25A46, SLC30A5, SLC39A9, SLC5A7, SLC66A1, SLC67A1-AS, SLC8A1, SLC9A3, SPAG7, SPAM1, SRSF1,
STMN1, STRN, STX2, SUZ12, SYT12, TAAR2, TAF1, TAF1C, TAS2R13, TBC1D15, TBXA2R, TCEA2, TCF20, TCL6, TDRKH, TEX13B, TFDP1, TFDP3, TIMELESS, TMCO1, TMEM143, TMPRSS5, TOP3A, TPSD1, TRHR,
TRIP11, TRPM6, TSPY1, TSSK2, TTC1, TTC21B, TTC22, TUB, TULP1, TULP2, UBA6, USP1, USP22, USP33, VENTX, VIM, VIPR2, VPS26C, WASHC5, WNT6, WSCD2, XYLB, ZNF324B, ZNF556, ZNF614

Gene list: NEK2 knockdown 96h A375
